Set: Pasireotide (acetate)_RPMI-7951
Species: Homo sapiens
Database: Harmonizome dataset Tahoe Therapeutics Tahoe 100M Perturbation Atlas
Description: Pasireotide (acetate) perturbation in RPMI-7951 cell line (Tahoe Therapeutics)
Set type: drug perturbation
Association: gene-drug perturbation associations by differential expression of gene following drug perturbation
Measurement: gene expression by RNA-seq

Increased expression (100):
SERPINE1, STC1, B2M, VEGFA, NDRG1, IGFBP3, RPS6, FN1, GAPDH, CEMIP, PPP1R15A, BNIP3, PLOD2, ZBTB38, BHLHE40, TFPI2, ANGPTL4, GOLGB1, IFI6, INHBA, ALCAM, HDAC9, PABPC1, TIMP1, FAT1,
TGM2, AKAP12, COL4A1, SFTPA2, SNAPC1, DCBLD2, MMP2, YBX1, BRD2, APLP2, NRIP1, FBXO32, EEF1A1, COL5A3, RPS8, FTH1, PDIA6, PLEKHA4, IL6, TPM3, HIVEP3, AGPAT5, BNIP3L, EGR1, SYNE1,
ARRDC3, DST, NR3C1, PTPRD, RPL11, KTN1, SAMD9, RPL3, HSPA8, ATF4, RPS19, GOLGA4, EIF2AK2, S100A9, DYNLT3, CXCL8, TGFB1, RPL19, TMF1, NT5E, FAM162A, LOC102724023, AKAP9, CCDC88A, RPS17,
GCNA, IFI44L, RPL32, CCNL1, MSN, HIVEP2, SNAP25, FOSB, IFIT2, SVIL, HSP90AB1, SRRM1, RPS12, ECE1, OS9, GLS2, SETBP1, EIF3A, ATP2B1, RPS2, ZC3H12B, ZNF395, CLIC4, CLU, CCN4

Decreased expression (100):
VIM, COL1A1, CDH13, HSPA5, PSD3, ITPR1, ZEB1, DLG1, CALU, ZMYND8, EML5, TPM4, MMP12, PGK1, AGAP1, RFX8, TPM1, ZBTB20, FNDC3B, GBE1, MTSS1, FRMD4A, KCNMA1, IER3, ARPC2,
VCAN, FMNL2, SLC25A36, RPS27A, TNNC1, MT2A, UBC, FAM20C, PDE4D, CENPF, LOXL2, SH3RF3, SCD, ABCA1, VCL, ITGB1, EXT1, ACTG1, PTMA, UBE2E2, HNRNPA2B1, TOP2A, EGFR, ARL6IP1, FBN1,
SSH1, PTPRG, HS3ST3A1, SEC31A, SCLT1, NPAS2, DIP2C, TIMP3, TPX2, TMEM165, ACTN1, COL6A2, CADM1, DNAAF9, PAPSS2, DIAPH3, APBB2, ITGA1, KDM3A, ATXN1, BIRC6, F3, ZFAND3, ADAM12, FLNA,
MLPH, MAML2, ANKIB1, HMGB2, ANTXR2, NBAS, TNS3, POTEF, RIGI, FAM107B, FKBP1A, SLC41A2, RBMS3, PALM2AKAP2, COL4A2, IFI16, SPDYA, ARL4C, SLC24A3, NUMB, APCDD1L, ACTR2, SIPA1L3, SYNDIG1, RAB2A
